Organism: Homo sapiens
Source: CM4AI KOLF21J CRISPRi Gene Perturbation Atlas, Harmonizome

Up-regulated genes (276):
AACS, ABCA13, ABCA8, ABCC12, ABHD1, ABTB2, ACADL, ACTL7B, ACTR3B, ADAD2, ADAM20, ADGRB1, AGT, AMD1, ANKRD13D, ANKRD55, ANXA10, AOC1, AP3M2, APOF, ARL13A, ASB12, ASIP, ATOH8, ATP9B,
AVPR2, BAIAP3, BMP5, C11orf86, C13orf46, C16orf54, C17orf107, C18orf54, C1orf141, C2CD4A, C2CD4B, C2orf66, C4orf50, C5orf52, C8orf48, CAMK2B, CAT, CATIP, CBX8, CCDC83, CCL25, CCL27, CCNI2, CD300A, CFAP47,
CFAP52, CHMP1A, CHRD, CIMIP6, CKB, CLDN34, CLEC2A, CLRN1, CNTN4, CNTN6, COX7A2L, COX8C, CPA2, CSAG3, CSPG4, CX3CL1, CYP2A6, CYP2C19, DAPP1, DBX2, DECR1, DNAI7, DNAJB13, DPEP2, DUSP19,
EIF4H, EMCN, EMG1, EOMES, ERN2, ERVW-1, EVPLL, EXOC2, EYA4, F2, FBXO22, FCRL5, FGF21, FOLR1, FOXP2, FRMD8, FSHR, GALNT5, GATAD2B, GBP2, GCNT3, GH2, GNL1, GORASP1, GPATCH2L,
GPR146, GPR33, GPR50, GPX5, GSDMA, H2BC3, H3C14, H4C5, HBA2, HEMGN, HIC1, HMGCR, HS3ST1, HTATSF1, HTR3C, ICAM1, IGIP, IGLL1, IL1R1, IL22RA1, INPP5E, ISLR, KCNA5, KCNF1, KLF13,
KLF2, KRT10, LCN8, LHX6, LOC114841035, LOC124904542, LRRC32, LRRC46, LRRN1, LYL1, MAJIN, MAPK8IP1, MBOAT4, MDGA1, MEI1, MESP1, MFAP5, MISFA, MMP12, MRPL4, MS4A13, MT1A, MTHFD2, MUC22, MYBPHL,
MYH13, MYMK, MYO1A, MYO9B, NECTIN4, NIPAL4, NLRP4, NMRK1, NOX3, NPFFR1, NRSN1, NT5E, NTF4, NUP62, OCA2, ODF4, OR5V1, P2RX3, PAX7, PCDHA3, PCDHGA2, PCP4L1, PDIA6, PF4V1, PGA5,
PGPEP1L, PHF1, PHF24, PHF6, PHGR1, PIK3R6, PLA2G4E, PLGLB2, PLIN1, PNOC, POLR3H, POP1, POSTN, POTEI, PROM2, PROX2, PRPH2, PRR4, PRSS41, PSKH2, PSMA6, PSMA8, PSMD13, PTBP2, PTK6,
QRFPR, RASA1, RERGL, RGS13, RGS4, RIMBP3, RIOX1, RPL14, RSPH10B, SAA1, SAA4, SAMD9L, SCHIP1, SCRT1, SDHB, SDSL, SEMA4B, SEPTIN7, SFTPD, SH3TC1, SIRPB1, SIX5, SLC25A45, SLC26A1, SLC26A4,
SLC35G6, SLC38A2, SLC43A3, SLC44A3, SLC44A5, SLC46A3, SLC8B1, SMPDL3B, SPAG6, SPO11, SRPRB, SSU72, ST6GALNAC2, SURF4, SYT5, SYTL4, TACSTD2, TAS1R1, TBR1, TDRD9, TEX101, TG, THSD1, TMEM215, TMEM218,
TMEM238L, TMEM82, TMIE, TNFRSF13B, TNFSF10, TNS4, TPSAB1, TPTE, TRMT6, TRPV6, TSPAN1, UCMA, UCP3, ULBP1, UNC5CL, UTP3, UTS2, WNK4, XKR3, ZAR1L, ZMYND19, ZNF124, ZNF324B, ZNF471, ZNF709,
ZNG1E

Silenced gene: NAA16
